# BRD-K36737713_AG 957_HA1E_6.0_h_10.0_um

Organism: Homo sapiens
Source: Harmonizome dataset LINCS L1000 CMAP Signatures of Differentially Expressed Genes for Small Molecules
Set type: small molecule perturbation
Association: gene-small molecule associations by differential expression of gene following small molecule perturbation
Measurement: gene expression by L1000 assay

Increased expression (129):
FOXO4, H2AC25, RGS2, STXBP1, PMAIP1, CHI3L1, CYB5R1, TPP1, TERF2IP, STX3, GSN, DENND1B, KCTD5, AVPI1, H2AC6, GAGE3, TXNRD1, RNF128, CGRRF1, KLF4, CHAC1, TRIB3, SQSTM1, XBP1, DDIT4,
ISG20, DNAJB9, UGDH, NEU1, MUC5B, BTG1, NUPR1, FAM117A, POPDC3, RB1CC1, HSPH1, HBB, HSPA6, CCNG2, IGF2BP2, HSPA1A, IFRD1, KLHL21, GARS1, SCYL3, SHMT2, XPOT, SLC7A11, MAP1LC3B, WARS1,
DUSP1, 1060P11.3, CALCOCO2, POR, NRBF2, WIPI1, ENPP1, DDIT3, SLC2A3, TSC22D3, OSBPL10, CREM, AARS1, HLA-DQA1, GRN, PCK2, RIOK3, SLC16A6, JUND, CD55, GCLM, MTHFD2, SCD, TSPAN13, COX7A1,
CA2, SAT1, HMOX1, NPC1, CDKN1A, HK2, CCPG1, CEBPB, UPP1, FCGR3B, NQO2, CD36, NFIL3, ATF4, TCN1, RGCC, MARS1, SLC38A1, MKNK2, HK1, ARHGEF2, PPP1R15A, GLA, AMDHD2, PELI1,
DYSF, PLAAT3, NEAT1, EPHX1, HERPUD1, DNAJB1, KLHL24, RBP4, RRAGD, DUSP6, CTH, H1-2, BAG3, GDF15, CHMP1B, SEL1L3, HSPA5, SLCO4A1, PAX8, CD163, ASS1, ASNS, ATF3, MCOLN1, MS4A6A,
ZFP36, SLC1A4, DNAJB2, ODC1

Decreased expression (107):
- ABCE1 (ATP binding cassette subfamily E member 1)
- ABR (ABR activator of RhoGEF and GTPase)
- ADD3 (adducin 3)
- ALCAM (activated leukocyte cell adhesion molecule)
- ANP32A (acidic nuclear phosphoprotein 32 family member A)
- AUTS2 (activator of transcription and developmental regulator AUTS2)
- AZGP1 (alpha-2-glycoprotein 1, zinc-binding)
- BHLHE40 (basic helix-loop-helix family member e40)
- C1orf116 (chromosome 1 open reading frame 116)
- C3 (complement C3)
- CALD1 (caldesmon 1)
- CASP7 (caspase 7)
- CAV1 (caveolin 1)
- CCL19 (C-C motif chemokine ligand 19)
- CCL2 (C-C motif chemokine ligand 2)
- CCL20 (C-C motif chemokine ligand 20)
- CCNA2 (cyclin A2)
- CCND1 (cyclin D1)
- CCNF (cyclin F)
- CD59 (CD59 molecule (CD59 blood group))
- CTPS1 (CTP synthase 1)
- CXCL1 (C-X-C motif chemokine ligand 1)
- CXCL5 (C-X-C motif chemokine ligand 5)
- CYTH1 (cytohesin 1)
- DDHD2 (DDHD domain containing 2)
- DLGAP5 (DLG associated protein 5)
- DPYSL2 (dihydropyrimidinase like 2)
- DPYSL3 (dihydropyrimidinase like 3)
- EDN1 (endothelin 1)
- EGF (epidermal growth factor)
- ELK3 (ETS transcription factor ELK3)
- ENC1 (ectodermal-neural cortex 1)
- ERAP2 (endoplasmic reticulum aminopeptidase 2)
- ETS2 (ETS proto-oncogene 2, transcription factor)
- FGFR3 (fibroblast growth factor receptor 3)
- GBP1 (guanylate binding protein 1)
- GLIPR1 (GLI pathogenesis related 1)
- GRAMD1C (GRAM domain containing 1C)
- GREM1 (gremlin 1, DAN family BMP antagonist)
- GRWD1 (glutamate rich WD repeat containing 1)
- GUCY1A1 (guanylate cyclase 1 soluble subunit alpha 1)
- HNRNPA0 (heterogeneous nuclear ribonucleoprotein A0)
- HOXA10 (homeobox A10)
- HOXA5 (homeobox A5)
- HPGD (15-hydroxyprostaglandin dehydrogenase)
- ICAM1 (intercellular adhesion molecule 1)
- ID2 (inhibitor of DNA binding 2)
- ID4 (inhibitor of DNA binding 4)
- IFI16 (interferon gamma inducible protein 16)
- IGFBP3 (insulin like growth factor binding protein 3)
- IL7R (interleukin 7 receptor)
- INPP5A (inositol polyphosphate-5-phosphatase A)
- JUN (Jun proto-oncogene, AP-1 transcription factor subunit)
- KLHL9 (kelch like family member 9)
- KRT19 (keratin 19)
- KRT7 (keratin 7)
- LGALS3BP (galectin 3 binding protein)
- LSM6 (LSM6 homolog, U6 small nuclear RNA and mRNA degradation associated)
- MAGED1 (MAGE family member D1)
- MARCKS (myristoylated alanine rich protein kinase C substrate)
- MCM3 (minichromosome maintenance complex component 3)
- MMP7 (matrix metallopeptidase 7)
- MSH6 (mutS homolog 6)
- NBN (nibrin)
- NFKBIA (NFKB inhibitor alpha)
- NREP (neuronal regeneration related protein)
- NUAK1 (NUAK family kinase 1)
- NUSAP1 (nucleolar and spindle associated protein 1)
- OXTR (oxytocin receptor)
- P3H2 (prolyl 3-hydroxylase 2)
- PDLIM5 (PDZ and LIM domain 5)
- PLAC8 (placenta associated 8)
- PLK1 (polo like kinase 1)
- PNN (pinin, desmosome associated protein)
- PPIF (peptidylprolyl isomerase F)
- PRKCH (protein kinase C eta)
- PRSS23 (serine protease 23)
- PSCA (prostate stem cell antigen)
- PSD3 (pleckstrin and Sec7 domain containing 3)
- RHOBTB3 (Rho related BTB domain containing 3)
- RIN2 (Ras and Rab interactor 2)
- ROBO1 (roundabout guidance receptor 1)
- SLC2A5 (solute carrier family 2 member 5)
- SMAD1 (SMAD family member 1)
- SMARCA4 (SWI/SNF related BAF chromatin remodeling complex subunit ATPase 4)
- SORL1 (sortilin related receptor 1)
- SOX4 (SRY-box transcription factor 4)
- SRSF1 (serine and arginine rich splicing factor 1)
- TARP (TCR gamma alternate reading frame protein)
- TBC1D2B (TBC1 domain family member 2B)
- TCIM (transcriptional and immune response regulator)
- TFPI2 (tissue factor pathway inhibitor 2)
- THBS1 (thrombospondin 1)
- TM4SF1 (transmembrane 4 L six family member 1)
- TNFAIP2 (TNF alpha induced protein 2)
- TNS1 (tensin 1)
- TNS3 (tensin 3)
- TOP2A (DNA topoisomerase II alpha)
- TPM4 (tropomyosin 4)
- TRIM14 (tripartite motif containing 14)
- TSPAN8 (tetraspanin 8)
- UBE2C (ubiquitin conjugating enzyme E2 C)
- UBE2E1 (ubiquitin conjugating enzyme E2 E1)
- USP1 (ubiquitin specific peptidase 1)
- XRCC5 (X-ray repair cross complementing 5)
- ZMIZ1 (zinc finger MIZ-type containing 1)
- ZNF22 (zinc finger protein 22)
